Organism: Homo sapiens
Source: Enrichr library LINCS L1000 Chem Pert
Set type: genes differentially expressed after treatment with a drug or compound
Resource: https://clue.io/

Up-regulated or higher (28):
- DSP (desmoplakin)
- PEG10 (paternally expressed 10)
- FOLR1 (folate receptor alpha)
- CDC25B (cell division cycle 25B)
- NEFL (neurofilament light chain)
- NEFH (neurofilament heavy chain)
- SCNN1A (sodium channel epithelial 1 subunit alpha)
- SNAP25 (synaptosome associated protein 25)
- CTSD (cathepsin D)
- HMGN3 (high mobility group nucleosomal binding domain 3)
- LOX (lysyl oxidase)
- SERPINA5 (serpin family A member 5)
- PDGFC (platelet derived growth factor C)
- ADD3 (adducin 3)
- CALB1 (calbindin 1)
- ALDOC (aldolase, fructose-bisphosphate C)
- DDX17 (DEAD-box helicase 17)
- SLC7A11 (solute carrier family 7 member 11)
- IGFBP3 (insulin like growth factor binding protein 3)
- KDM5A (lysine demethylase 5A)
- AURKA (aurora kinase A)
- CYP1B1 (cytochrome P450 family 1 subfamily B member 1)
- VAT1 (vesicle amine transport 1)
- CEMIP (cell migration inducing hyaluronidase 1)
- CXCR4 (C-X-C motif chemokine receptor 4)
- CXCL14 (C-X-C motif chemokine ligand 14)
- TENT5A (terminal nucleotidyltransferase 5A)
- HMG20B (high mobility group 20B)

Down-regulated or lower (37):
- ABAT (4-aminobutyrate aminotransferase)
- ADH1B (alcohol dehydrogenase 1B (class I), beta polypeptide)
- CADM1 (cell adhesion molecule 1)
- CAMK2N1 (calcium/calmodulin dependent protein kinase II inhibitor 1)
- CD44 (CD44 molecule (IN blood group))
- CD93 (CD93 molecule)
- COL15A1 (collagen type XV alpha 1 chain)
- COL3A1 (collagen type III alpha 1 chain)
- CXCL6 (C-X-C motif chemokine ligand 6)
- DNAJC12 (DnaJ heat shock protein family (Hsp40) member C12)
- FHL1 (four and a half LIM domains 1)
- GSAP (gamma-secretase activating protein)
- ID1 (inhibitor of DNA binding 1)
- ID4 (inhibitor of DNA binding 4)
- IGFBP7 (insulin like growth factor binding protein 7)
- JAM3 (junctional adhesion molecule 3)
- JCHAIN (joining chain of multimeric IgA and IgM)
- LYZ (lysozyme)
- ME2 (malic enzyme 2)
- NES (nestin)
- P2RY14 (purinergic receptor P2Y14)
- PLAT (plasminogen activator, tissue type)
- POLG2 (DNA polymerase gamma 2, accessory subunit)
- POSTN (periostin)
- PRKAR2B (protein kinase cAMP-dependent type II regulatory subunit beta)
- RGS5 (regulator of G protein signaling 5)
- RRP12 (ribosomal RNA processing 12 homolog)
- S100P (S100 calcium binding protein P)
- SAMD4A (sterile alpha motif domain containing 4A)
- SERPINB4 (serpin family B member 4)
- SERPING1 (serpin family G member 1)
- SLC16A1 (solute carrier family 16 member 1)
- SORBS1 (sorbin and SH3 domain containing 1)
- SORBS3 (sorbin and SH3 domain containing 3)
- SOX9 (SRY-box transcription factor 9)
- SPARC (secreted protein acidic and cysteine rich)
- SPARCL1 (SPARC like 1)

Set: LJP008 HCC515 24H-GSK-461364-1.11
